Gene list: AP3S1
Organism: Homo sapiens
Source: Harmonizome dataset CM4AI KOLF21J CRISPRi Gene Perturbation Atlas
Set type: gene perturbation
Association: gene-gene perturbation associations by differential expression of gene A following perturbation of gene B
Measurement: gene expression by RNA-seq
adaptor-related protein complex 3, sigma 1 subunit.  (NCBI Entrez Gene Database, 1176)

Increased expression (245):
SPOCK2, GJB3, FOLR3, SIGLEC1, SSTR5, C19orf67, LYNX1, TNFAIP3, GCKR, TRPV2, PTGER1, SKOR2, NME8, C8orf48, MS4A4E, SPAM1, PPBP, CAMP, NXPH4, GPR151, HES4, HES3, RUNDC3A, CCNB3, KIAA2012,
CPB2, STAP1, PODN, ZC2HC1B, PRG2, ISLR2, DBH, LKAAEAR1, VWC2L, CEACAM21, POU5F2, LOC105378220, RNF39, FAM181A, NEUROG2, NPIPA5, SPINK13, MISP, CRYGB, TAS2R19, LGALS4, RNF133, GYS2, CHRNB3, TGM2,
CSNK2A2IP, MYH6, SPI1, DUSP8, C9orf43, TRIM31, BDKRB2, FOXC1, GCSAM, ATP4B, GATA5, GBP6, HAO2, PHF24, ZC3H11C, MAP3K4-AS1, RHEX, OR52P1, TMEM225B, SPDYE9, ALKAL1, MINAR2, PLAAT2, CCN4, LEKR1,
KL, TNFRSF18, LGALS7B, PCDHA3, RAB41, ACTL8, RLBP1, DNMT3L, TAS2R5, CFAP74, SOX1, KCNG2, C10orf67, CYP3A4, SOAT2, PXDC1, GPR83, LRRC72, PLEK2, TIMD4, GTSF1, C1QL2, PDE1B, S1PR1, MYBPHL,
EDN1, GOLGA6B, OTP, IL36R, FAM209B, ENTPD3, DRD4, CYP26B1, PTPN20, COL9A2, WFDC6, IL21R, KLF4, DNAH12, GP2, RSPH10B2, DPRX, CXCR4, SPATA31E1, LCN8, TIGD5, MAP3K19, RASL11A, SPHKAP, PCDH20,
ADRA2A, BTG4, GOLGA8R, CCDC170, GCNT7, MZB1, CFP, CFB, WNT10B, KCNA5, OPTC, INCA1, NOBOX, DND1, LYPD5, SH2D1B, PFN4, RBBP8NL, DEFB135, CSNK1A1L, ART1, IGFL1, ITGBL1, SMYD1, COL22A1,
MT1A, POTEJ, DES, PCDHGB5, VAX2, IL13RA2, FCN3, FOSB, KRT14, A3GALT2, ALLC, SYTL4, GRAP2, DCAF12L1, MAPK8IP2, RTN4RL1, PALMD, LAMP3, MPZL2, PRSS54, SIRT2, TRIM58, PRLR, ADCK5, LOC124902694,
HEPHL1, JDP2, PTGDR, ABL2, CUL2, WEE1, ANGEL2, SLC60A1, SLC45A1, PHETA2, C2, RPL27, GLYCTK, HSD17B1, GNRH1, SLC46A3, TTC21A, COQ4, C5orf15, CHMP6, BACH1, PDCD2L, UGT3A2, MEX3A, SPATA2,
RGS16, MYSM1, SH3BP2, JHY, NUBPL, GABRA5, FLT3LG, CEP112, FAT3, LINGO2, STAP2, RABL6, SLC2A8, GNGT2, IFIT5, OBSL1, ABLIM1, ARHGAP22, KIAA0513, ZMPSTE24, BACE2, MAP3K15, HAGH, BIRC6, PCM1,
CCNB1, FNTA, USP12, FH, RHBDD3, SDF2L1, DERL1, GALT, PBX2, PHF12, POU6F1, VSTM4, RBMX2, PDE8A, UPF2, CENPVL3, ACRV1, ITGB4, RBM4, DPYSL4

Decreased expression (121):
- GPR78 (G protein-coupled receptor 78)
- TOMM20L (translocase of outer mitochondrial membrane 20 like)
- AP5S1 (adaptor related protein complex 5 subunit sigma 1)
- CHRND (cholinergic receptor nicotinic delta subunit)
- SLC6A3 (solute carrier family 6 member 3)
- CD6 (CD6 molecule)
- CRYAB (crystallin alpha B)
- MIXL1 (Mix paired-like homeobox)
- HRH4 (histamine receptor H4)
- ZNF703 (zinc finger protein 703)
- LCP2 (lymphocyte cytosolic protein 2)
- TSKS (testis specific serine kinase substrate)
- ATP1A4 (ATPase Na+/K+ transporting subunit alpha 4)
- MMP28 (matrix metallopeptidase 28)
- B3GNT3 (UDP-GlcNAc:betaGal beta-1,3-N-acetylglucosaminyltransferase 3)
- TRPV3 (transient receptor potential cation channel subfamily V member 3)
- NKPD1 (NTPase KAP family P-loop domain containing 1)
- MST1R (macrophage stimulating 1 receptor)
- CXCL1 (C-X-C motif chemokine ligand 1)
- PNCK (pregnancy up-regulated nonubiquitous CaM kinase)
- KCNH3 (potassium voltage-gated channel subfamily H member 3)
- CPED1 (cadherin like and PC-esterase domain containing 1)
- ADORA1 (adenosine A1 receptor)
- HPSE (heparanase)
- RASD1 (ras related dexamethasone induced 1)
- OTOA (otoancorin)
- MARCHF10 (membrane associated ring-CH-type finger 10)
- NCR1 (natural cytotoxicity triggering receptor 1)
- UBE2L5 (ubiquitin conjugating enzyme E2 L5)
- MYH7B (myosin heavy chain 7B)
- CLTRN (collectrin, amino acid transport regulator)
- LMX1B (LIM homeobox transcription factor 1 beta)
- ZFP3 (ZFP3 zinc finger protein)
- ART4 (ADP-ribosyltransferase 4 (inactive) (Dombrock blood group))
- PLGLB1 (plasminogen like B1)
- SLC47A2 (solute carrier family 47 member 2)
- HTR1E (5-hydroxytryptamine receptor 1E)
- SCYL1 (SCY1 like pseudokinase 1)
- APBB1IP (amyloid beta precursor protein binding family B member 1 interacting protein)
- SERPINA5 (serpin family A member 5)
- TBX6 (T-box transcription factor 6)
- NTHL1 (nth like DNA glycosylase 1)
- AP3S1 (adaptor related protein complex 3 subunit sigma 1)
- SCAMP4 (secretory carrier membrane protein 4)
- ADCY10 (adenylate cyclase 10)
- SLC25A48 (solute carrier family 25 member 48)
- ZNF17 (zinc finger protein 17)
- MB21D2 (Mab-21 domain containing 2)
- CUX1 (cut like homeobox 1)
- DRC3 (dynein regulatory complex subunit 3)
- STAR (steroidogenic acute regulatory protein)
- SLC9D1 (solute carrier family 9 member D1)
- TEX11 (testis expressed 11)
- GRM2 (glutamate metabotropic receptor 2)
- HDAC10 (histone deacetylase 10)
- SPOCK1 (SPARC (osteonectin), cwcv and kazal like domains proteoglycan 1)
- EIF4EBP3 (eukaryotic translation initiation factor 4E binding protein 3)
- CIB1 (calcium and integrin binding 1)
- UIMC1 (ubiquitin interaction motif containing 1)
- HMGB1 (high mobility group box 1)
- TEX9 (testis expressed 9)
- ARHGAP24 (Rho GTPase activating protein 24)
- CASKIN2 (CASK interacting protein 2)
- USP21 (ubiquitin specific peptidase 21)
- ZNF408 (zinc finger protein 408)
- SPMIP6 (sperm microtubule inner protein 6)
- IP6K1 (inositol hexakisphosphate kinase 1)
- UQCC6 (ubiquinol-cytochrome c reductase complex assembly factor 6)
- HHIP (hedgehog interacting protein)
- USP37 (ubiquitin specific peptidase 37)
- B3GAT3 (beta-1,3-glucuronyltransferase 3)
- IL23A (interleukin 23 subunit alpha)
- ZNF471 (zinc finger protein 471)
- MYT1L (myelin transcription factor 1 like)
- S1PR3 (sphingosine-1-phosphate receptor 3)
- FHIP2B (FHF complex subunit HOOK interacting protein 2B)
- TRIM68 (tripartite motif containing 68)
- SCX (scleraxis bHLH transcription factor)
- SLITRK5 (SLIT and NTRK like family member 5)
- E4F1 (E4F transcription factor 1)
- NTS (neurotensin)
- SCD (stearoyl-CoA desaturase)
- ZSCAN21 (zinc finger and SCAN domain containing 21)
- FGF2 (fibroblast growth factor 2)
- ABI1 (abl interactor 1)
- MGAT4C (MGAT4 family member C)
- C1orf21 (chromosome 1 open reading frame 21)
- FER1L5 (fer-1 like family member 5)
- RASL11B (RAS like family 11 member B)
- SLC29A1 (solute carrier family 29 member 1 (Augustine blood group))
- TMEM154 (transmembrane protein 154)
- FIZ1 (FLT3 interacting zinc finger 1)
- PHF20 (PHD finger protein 20)
- EFR3A (EFR3 homolog A)
- SBF1 (SET binding factor 1)
- SMARCD2 (SWI/SNF related BAF chromatin remodeling complex subunit D2)
- POLR2J (RNA polymerase II subunit J)
- C11orf68 (chromosome 11 open reading frame 68)
- NDUFS2 (NADH:ubiquinone oxidoreductase core subunit S2)
- AGL (amylo-alpha-1,6-glucosidase and 4-alpha-glucanotransferase)
- TPP2 (tripeptidyl peptidase 2)
- EYA1 (EYA transcriptional coactivator and phosphatase 1)
- BROX (BRO1 domain and CAAX motif containing)
- REXO5 (RNA exonuclease 5)
- PPM1G (protein phosphatase, Mg2+/Mn2+ dependent 1G)
- TMEM269 (transmembrane protein 269)
- CHRM5 (cholinergic receptor muscarinic 5)
- NPHP3 (nephrocystin 3)
- SETD7 (SET domain containing 7, histone lysine methyltransferase)
- SLC5A10 (solute carrier family 5 member 10)
- ERMP1 (endoplasmic reticulum metallopeptidase 1)
- SUN2 (Sad1 and UNC84 domain containing 2)
- C11orf58 (chromosome 11 open reading frame 58)
- PINX1 (PIN2 (TERF1) interacting telomerase inhibitor 1)
- CCDC85A (coiled-coil domain containing 85A)
- NDUFS4 (NADH:ubiquinone oxidoreductase subunit S4)
- LAMA1 (laminin subunit alpha 1)
- CRISPLD1 (cysteine rich secretory protein LCCL domain containing 1)
- TMEM184C (transmembrane protein 184C)
- STX6 (syntaxin 6)
- GOLGA4 (golgin A4)
